Organism: Homo sapiens
Source: Enrichr library LINCS L1000 Chem Pert
Set type: genes differentially expressed after treatment with a drug or compound
Resource: https://clue.io/

Up-regulated or higher (25):
ABCC3, ATP11B, ATXN10, BCL6, CLOCK, COLGALT2, DDX28, ITCH, KCNA3, KLHL27, KRT5, LIMCH1, MAPRE3, NRXN2, OGT, OR2J3, PTPN22, SIGLEC8, SLC25A46, SPICE1, TCF7, WWC2, ZNF821, ZNF83, ZWINT

Down-regulated or lower (52):
- ACTB (actin beta)
- AMDHD2 (amidohydrolase domain containing 2)
- AP3S2 (adaptor related protein complex 3 subunit sigma 2)
- ARID5B (AT-rich interaction domain 5B)
- ARIH2 (ariadne RBR E3 ubiquitin protein ligase 2)
- ATXN7L1 (ataxin 7 like 1)
- C3 (complement C3)
- CA12 (carbonic anhydrase 12)
- CACNA1I (calcium voltage-gated channel subunit alpha1 I)
- CALD1 (caldesmon 1)
- CALHM2 (calcium homeostasis modulator family member 2)
- CALM1 (calmodulin 1)
- CALU (calumenin)
- CARMIL1 (capping protein regulator and myosin 1 linker 1)
- CCDC40 (coiled-coil domain 40 molecular ruler complex subunit)
- CCL18 (C-C motif chemokine ligand 18)
- CD84 (CD84 molecule)
- CDK9 (cyclin dependent kinase 9)
- CENPC (centromere protein C)
- COL19A1 (collagen type XIX alpha 1 chain)
- COPB2 (coat protein complex I subunit beta 2)
- CTNND1 (catenin delta 1)
- CTSD (cathepsin D)
- CYLD (CYLD lysine 63 deubiquitinase)
- DEGS1 (delta 4-desaturase, sphingolipid 1)
- DENR (density regulated re-initiation and release factor)
- DHRS2 (dehydrogenase/reductase 2)
- ELF5 (E74 like ETS transcription factor 5)
- EML3 (EMAP like 3)
- ENTREP3 (endosomal transmembrane epsin interactor 3)
- FAM149B1 (family with sequence similarity 149 member B1)
- GNPDA1 (glucosamine-6-phosphate deaminase 1)
- HFE (homeostatic iron regulator)
- HOXD10 (homeobox D10)
- HSPH1 (heat shock protein family H (Hsp110) member 1)
- IGHM (immunoglobulin heavy constant mu)
- JADE2 (jade family PHD finger 2)
- KIF14 (kinesin family member 14)
- KLHL21 (kelch like family member 21)
- KXD1 (KxDL motif containing 1)
- MELK (maternal embryonic leucine zipper kinase)
- NNT (nicotinamide nucleotide transhydrogenase)
- NPRL3 (NPR3 like, GATOR1 complex subunit)
- OXA1L (OXA1L mitochondrial inner membrane insertase)
- PHGDH (phosphoglycerate dehydrogenase)
- PXDC1 (PX domain containing 1)
- RFC2 (replication factor C subunit 2)
- SKIC2 (SKI2 subunit of superkiller complex)
- SMNDC1 (survival motor neuron domain containing 1)
- STAT5B (signal transducer and activator of transcription 5B)
- TMCO1 (transmembrane and coiled-coil domains 1)
- ZNF586 (zinc finger protein 586)

Gene list: CPC005 MCF7 24H-mitoxantrone dihydrochloride-10.0
